Organism: Homo sapiens
Source: Enrichr library LINCS L1000 Chem Pert
Set type: genes differentially expressed after treatment with a drug or compound
Resource: https://clue.io/

Up-regulated or higher (31):
ABL1, ADH5, APMAP, ARHGAP28, BATF, BNIP3, C6orf62, CA12, CACNA1D, CACYBP, CBFA2T2, CDC14B, CDK2, CFAP45, CHRND, CIZ1, CLPX, CPOX, CR2, CRISP1, CRK, DLGAP1, DLGAP4, DNAJC9, DSG2,
EP400, EPPK1, EPRS1, ETS2, NAXD, NOTCH1

Down-regulated or lower (9):
ANK2 BAD CD7 ITM2B KDR KIF18B MTCL1 PLXNB2 WASHC3

Gene list: CPC018 HT29 6H-lasalocid sodium salt-10.0
